Organism: Rattus norvegicus
Source: Enrichr library DrugMatrix
Set type: genes differentially expressed in rat or human cells and tissues after a compound
Resource: https://ntp.niehs.nih.gov/drugmatrix/

Up-regulated or higher (279):
Trappc5, Add3, Tmcc2, Gabarap, Pld2, Stx7, Cxxc5, Tor1aip1, Wdfy1, Fbln5, Slc22a12, Mtmr9, Txnip, Tsn, Rnf166, RGD1565157, Zbtb7a, Irf2bpl, Pxmp4, Maf, Tgm2, Ddx24, G6pc1, Mxd4, Capn15,
Cyp51, Grhpr, Pias1, Cpne3, Chst10, Hrg, Atp2b1, Uqcrh, Tpp1, Hand1, Cyp4a8, Hmga2, Prlr, Trio, Klf7, Mgll, Zfp462, Vps25, Ndufs7, Brd2, Slc4a4, Sdhd, Paics, Pfdn1, Inhbe,
Klf9, Slc17a5, Oxr1, Prph, Wbp2, Clic2, Churc1, Slc6a18, Nrep, Nptxr, Adap2, Ndufa3, Rps10, Ppargc1a, Trrap, Qki, Adora3, Selenop, Bcr, Cnot8, Vamp5, Gclc, Nf1, Cdkn1c, Ndufb8,
Chd4, Csde1, Cisd2, Mrps5, Pabir1, Btf3, Rpp25l, Cdip1, Ahdc1, Cdk19, Ndrg1, Myo9b, Cops9, Mtarc2, Ccng1, Cbx6, Rai14, Psph, Igfbp3, Mrpl15, Rbm25l1, Ube2b, Med1, Mgat3, Clcn1,
Dcn, Zmynd8, Pgap2, Glod5, Rarres2, Gapvd1, Agxt2, Marcks, Lamp2, Dao, Galm, Csad, Loxl2, Mbd3, Sars1, Lman1, Mmp2, Rbms3, Map3k12, Stat3, Bach1, Eif3a, Wbp1l, Iah1, Crat,
Pdpk1, Plagl1, Cstb, Tacr1, Hadh, Vapb, Mtdh, Ctdsp1, Cldnd1, Hipk2, Tpt1, Pnrc1, Cd47, Gpr21, Abi1, Cdc42, Mapt, Sat2, Nfib, Fads1, Mrpl45, Stt3b, Dusp2, Zdhhc3, Col6a3,
LOC682217, Cblb, Casr, Cpq, Ybx1, Asxl1, Vps51, Nt5e, Papola, Tagln, Klf6, Tsc22d4, P4hb, Pecr, Prodh2, Nr2f2, Son, Ppp3ca, Id2, Nlgn2, Lrp6, Dgkg, Mpp1, Ints13, Gda,
Tceal9, Pts, Cfl1, Palm2akap2, Gldc, Secisbp2l, Agtrap, Prelid1, Tbca, Ppp4r3a, Tprg1l, Ak3, Mrps25, Psma4, Glb1, Hip1, Alcam, Klf4, Alpk3, Kmt2e, Ghdc, Pcmtd2, Dst, Acaa2, Kdm5b,
Rpl32, Asic3, Hao2, Perp, Col5a1, Galnt2, Sert1, Desi2, Slc29a3, Scn4a, Cideb, Atp5mc3, Camk2n1, Mrpl18, Tcf4, Rpp14, Psmd4, Isg20l1, Gstm1, Gsta3, Banf1, Rhoa, Sertad2, Gsta2, Bend5, Baat,
Pdlim5, Uty, Fhl2, Rps17, Mag, Dapk1, Pgap6, Rabl6, Park7, Arhgef7, Mrpl16, Khk, Ccnt2, Tubb4b, Msl2, Cavin1, Rab5if, Abcc4, Hectd1, G0s2, Tnf, Anp32a, Rps11, Cyp26b1, Sc5d,
Foxa3, Rcor1, Ehd4, Cpd, Sult1c2a, Rab8b, Ddx6, Dcxr, Ube2g1, Popdc2, Apcs, Jmjd1c, Mef2a, Abcc1, Thnsl2, Slc25a52, Plpp3, Cdc50a, Serpini2, Rps3a, Eps8, Gpatch8, Atp5mf, Id3, Hspa5,
Idi1, Espn, Srrm2

Down-regulated or lower (321):
Aadat, Acadm, Acads, Acox1, Acsl3, Acsl4, Acss2, Acy1, Adam10, Adss2, Ahcy, Akr1a1, Akr1b1, Akr7a3, Alad, Aldh6a1, Amfr, Anapc5, Ankmy2, Ankrd13c, Anp32e, Anxa1, Anxa5, Ap2m1, Apoo,
Arf4, Arhgap27, Arl2bp, Arl8b, Asb8, Atp1b1, Atp5f1c, Atp5mc2, Atp5pb, Atp5po, Atp6ap2, Atp6v1a, Atp6v1f, Atrnl1, B3GNT1, Bckdhb, Bkgd, Bri3, Bsg, Btbd1, Btbd2, Bzw1, C1qbp, Calb1, Calm2,
Calm3, Canx, Ccdc47, Ccn2, Ccni, Cdh1, Cdipt, Cdo1, Cela1, Cggbp1, Chmp5, Cib1, Clk4, Clns1a, Cltc, Cltrn, Cmtr1, Cndp1, Cnn3, Cnot10, Coa5, Cops2, Cox7b, Cr1l, Cryz,
Cs, Ctbp1, Cux1-ps1, Cyb561, Cyb5a, Cycs, Cyp2e1, Defb1, Depp1, Dhtkd1, Dio1, Dnaja2, Dnpep, Dpp4, Dpp7, Dstn, Dusp3, Dusp7, Dync1i2, Dync1li2, Dynlt3, Echs1, Egf, Eif3g, Eif4g2,
Eif5, Epcam, Ermp1, Esd, Etnk1, Ezr, Faap24, Fam149b1, Fam3a, Fbp1, Fhl1, Fth1, Fxyd2, Gadd45a, Galnt11, Gbe1, Gc, Gclm, Ggh, Glyatl2, Gnb1, Gpm6a, Gpx3, Grem1, Gspt1,
Gstp1, Gstt3, Haao, Herpud1, Hexa, HIAT1, Hif1a, Hmgb1, Hmgn1, Hmgn3, Hnmt, Hnrnpk, Hprt1, Hsbp1, Hspa8, Hspe1, Ibsp, Igfbp5, Immt, Ip6k1, Itgb1, Ivns1abp, Kansl2, Kcna2, Kiaa1191,
Klc1, Klk1b3, Pnp, Krt7, Ldha, Ldhal1, Lmbrd1, LOC103690178, LOC302085, LOC690109, Lrp2, Manba, Map4k3, Marchf6, Mdh1, Me1, Mfn2, Mgat4b, Mif, Minpp1, Mpc1, Mrfap1, Mrpl28, Mrps33, Mrps35,
Mrps7, Mtmr6, Myh9, Nat8f3, Ndfip1, Ndufa10l1, Ndufa5, Nedd4l, Nek7, Nek9, Cbfb, Nherf1, Nid2, Nit2, Nme2, Nnt, Nploc4, Nr0b2, Nudt16l1, Nudt4, Odc1, Osbpl9, Osgin1, Pah, Pcbp1,
Pccb, Pgam1, Pgrmc1, Phb2, Pitpnb, Pkig, Pklr, Plau, Plcg1, Plekhb2, Plpbp, Pmpca, Pnpla2, Ppfia4, Ppfibp1, Ppp1cb, Ppp1r18, Ppp2ca, Ppp2cb, Prdx1, Prps1, Psma1, Pttg1ip, Pyroxd2, Rab11a,
Rab17, Rab29, Rack1, Ran, Rbis, Rbm10, Rbm39, Rbp1, Rbpms2, Rere, RGD1564906, Rheb, Rida, Rin2, Rmnd5a, Rnasek, Rnf10, Rpl10, Rpl6, Rps15, Rps20, Rps6, Rraga, Rtcb, S100a1,
S100a4, Samm50, Sar1b, Sdcbp, Sec11a, Serp1, Sft2d2, Slc19a1, Slc22a2, Slc37a4, Slc38a2, Slc39a8, Slc3a1, Slc7a12, Slco1a1, Smim7, Snrnp27, Snw1, Snx5, Snx6, Sostdc1, Sparc, Spcs3, Spp1, Spp2,
Sptbn1, Sptlc1, Srsf5, St3gal6, Stard7, Stmn1, Sub1, Sumo3, Tbc1d14, Tcp1, Tff3, Tfrc, Tgoln2, Thada, Tm9sf2, Tmed2, Tmem14c, Tmem167b, Tmem183a, Tmem252, Tmlhe, Tns1, Tsc22d3, Tsen34, Tspan3,
Tst, Txn1, Ube2z, Ubl3, UGT1A6, Umod, Urod, Use1, Uso1, Vdac2, Vdac3, Wdr1, Wdr13, Wls, Wsb2, Xpo7, Ybx3, Ywhag, Zfand6, Zfp638, Zfx

Gene list: Bromfenac-5 mg/kg in CMC-Rat-Kidney-1d
